# A549 ELLAGIC ACID 10UM 72H

Organism: Homo sapiens
Source: Enrichr library Sciplex Drug Perturbation Signatures 2025
Set type: genes differentially expressed after treatment with a drug or compound
Resource: https://jaspar.elixir.no/

Up-regulated or higher (500):
AAK1, ABCC4, ABHD3, ABI2, ABLIM1, ACAD10, ADAM17, ADD3, ADNP, AFTPH, AGR2, AHI1, AKAP12, AKAP13, AKAP8, AKAP9, AKT3, ALCAM, ALDH3B1, AMBRA1, ANK3, ANKRD17, ANKRD44, ANXA11, AOPEP,
AP3D1, APLP2, ARFGAP3, ARFGEF1, ARFGEF2, ARHGAP12, ARHGAP26, ARHGEF28, ARIH1, ASPHD1, ATE1, ATOSA, ATP9A, ATXN2, AVL9, AVPI1, AZIN2, BCAS1, BCAS3, BCL2L1, BICC1, BIRC6, BMERB1, BMP6, BMPR1A,
BMPR1B, BRD10, CA12, CACNA1D, CANX, CAPN12, CASK, CATSPERB, CDC42BPB, CDK13, CDK19, CEMIP, CEP126, CFAP44, CHD9, CHGB, CNKSR2, CNKSR3, CNTN1, CNTNAP3, COL4A3, COL4A4, COL4A5, COQ10B, CP,
CPEB4, CPLANE1, CPPED1, CRLS1, CSNK1A1, CSNK1D, CSNK2A2, CST1, CSTPP1, CTBP2, CUX1, CYB5B, CYP20A1, DARS1, DCAF1, DCAF10, DDX17, DENND11, DENND1B, DENND4A, DENND4C, DENND5A, DNAH14, DNAH5, DNAJC22,
DNAJC7, DNMT3A, DOP1A, DOP1B, DSCAML1, DUSP16, DUSP5, DYNC1LI2, DYNC2I1, DYRK1A, EBF1, EEF1D, EEF2, EFNA5, EGLN1, EHBP1, EHMT1, EIF2AK3, EIF4G3, ELMO1, ELOF1, EML4, ENSA, EPS15, EPS8,
ERBB3, ERC2, ESYT2, ETFA, ETNK1, EZR, FA2H, FAM107B, FAM114A1, FARP1, FBXL20, FBXO28, FBXO36, FBXW11, FBXW7, FCGBP, FGA, FGB, FGG, FGL1, FHIT, FMNL2, FN1, FNBP1, FNDC3A,
FOSL1, FOXK1, FRMD3, FSTL4, GALNT15, GATAD2B, GCC2, GFPT1, GGT7, GMDS, GNB1, GNE, GOLGB1, GORASP2, GOSR1, GPATCH8, GPCPD1, GRAMD1A, GRAMD1B, GTF2IRD2B, HEATR5A, HECTD4, HERC4, HGSNAT, HIF1A,
HM13, HMGCS1, HNRNPC, HNRNPR, HOMER2, HOOK3, HSPA5, HSPG2, IFT81, IGFBP3, IL1R1, IL6ST, INPP4B, IRS2, ITGA3, ITGAV, ITGB1, ITGB5, ITPRIPL2, KANK1, KANSL1, KCNT2, KIAA0232, KIAA1217, KIF13A,
KLF12, KLF7, KLHL15, KLHL5, KMT2C, KMT5B, KPNA1, KYNU, LANCL1, LAPTM4B, LHFPL2, LIMCH1, LINGO2, LIPH, LPGAT1, LPIN2, LRCH3, LRMDA, LRP12, LRPPRC, LRRFIP2, LSM14A, LTBP1, MACF1, MACROD2,
MAGI2, MAML3, MAP1B, MAP2K4, MAP3K2, MAPK1, MAPK6, MARCHF7, MARF1, MAST4, MCU, MEAK7, MED13, MED14, METTL16, MFGE8, MFHAS1, MGA, MGLL, MLPH, MON2, MTA3, MTHFD1L, MTUS1, MUC5AC,
MUC5B, MVP, MYADM, MYO1D, MYO6, NAALADL2, NAP1L1, NBEA, NCOA2, NCOA3, NDFIP1, NECTIN2, NEDD9, NFAT5, NFIB, NFX1, NINL, NKTR, NLN, NOP53, NOSTRIN, NPLOC4, NR4A1, NR4A2, NR4A3,
NRAS, NRF1, NRG1, NRP1, NTN4, NUP98, OGA, OPA3, OPHN1, OPTN, PABPC1, PACS1, PAFAH1B1, PAPPA, PAPSS2, PAQR5, PCDH9, PCED1B, PCM1, PCSK5, PDE1C, PDE3A, PDE7B, PDE8A, PDLIM5,
PEAK1, PER2, PI4KA, PICALM, PIKFYVE, PITPNA, PITPNC1, PKN2, PLA2G4A, PLAUR, PLCB1, PLCB4, PLD5, PLEKHH2, PLEKHM1, PLPP1, PMEPA1, PNISR, POC1B, PON2, PPP4R3A, PRAG1, PRKACB, PRKCA, PRKCSH,
PRKD2, PSD3, PSEN1, PSME4, PTBP2, PTEN, PTGES2, PTGS2, PTPRA, PTPRF, PTPRJ, PTPRM, PUM2, RAB1A, RAB31, RAB6A, RABEP2, RABGAP1L, RALGAPA1, RAP1GAP2, RAPH1, RASAL2, RASEF, RBM28, RBM33,
RBM39, RBMS1, RBPJ, RBPMS, REEP3, RELB, RERE, RHPN2, RIMKLB, RIN2, RIN3, RNF115, RNF145, RNF19A, RNF216, RNF217, RPL15, RPRD1A, RPS6, RPS6KA3, RPS9, RSRC1, SAMD4A, SCFD1, SCMH1,
SEC16A, SEC23IP, SEC63, SEMA3A, SEPTIN6, SERINC5, SERPINA2, SETBP1, SETDB1, SETX, SFPQ, SH2B1, SH3D19, SH3PXD2A, SH3PXD2B, SHLD1, SIL1, SIRT1, SKIL, SLC12A2, SLC16A3, SLC22A3, SLC25A2, SLC25A21, SLC25A37,
SLC30A5, SLC33A1, SLC38A2, SLC4A7, SMAD2, SMAD6, SMIM14, SMURF1, SNX6, SOX4, SP3, SPATA17, SPATA6L, SPPL3, SQSTM1, SRC, SSBP2, ST3GAL1, ST6GAL2, STAT5B, STK39, SUSD1, SVIL, SYAP1, SYTL2,
TACC1, TACC2, TAF2, TANC2, TAOK1, TAOK3, TBC1D14, TBCK, TBL1X, TC2N, TCP11L1, TET3, TFG, TFPI, TGFBR2, TGFBR3, TGM2, THOC2, THSD4, THSD7A, TM4SF20, TMC5, TMCO4, TMEM131, TMEM165,
TMEM39A, TMEM41B, TMOD3, TMTC2, TNFSF15, TP63, TPM1, TPM4, TSPAN14, TTC17, TTC3, TTLL6, TUT4, TXNDC11, UBAP1, UBE2D2, UBE3C, UNC13A, UNK, URI1, USP3, USP36, USP47, USP9X, VPS54,
WDPCP, WDR35, WDR72, WIPF1, WIPI1, WSB1, WWP1, XBP1, XPC, XRN1, YAF2, YWHAZ, ZBTB20, ZC3H14, ZFAND3, ZFHX3, ZFR, ZNF292, ZNF33B, ZNF518A, ZNF565, ZNF638, ZNF827, ZSWIM5, ZSWIM6

Down-regulated or lower (500):
ASAP1, LPP, RPL19, SMC3, MBNL1, PRKCE, SRPK1, LBR, AATF, ATP6V0A1, LGR4, MCM10, FTSJ3, PHACTR4, LASP1, COL5A2, NDUFB6, ATAD5, TIMM50, MAGI3, GPS1, PDS5A, MORC4, TFDP2, VPS72,
GLE1, KDM2A, KPNA2, DIAPH1, RAB33B, NPEPPS, NQO1, C1QBP, PLEC, HNRNPM, MTCL2, NRCAM, ALDH3A1, IGFBP4, ARHGAP35, PIR, CEP128, ZNRF3, FANCC, TRIM28, LMTK2, POLR2L, FBXO17, VMP1, KRT7,
MLLT10, TENT4A, EIF3B, CKAP5, ERBIN, SETD2, SMC4, UBR3, KRT18, PSMC4, EFL1, CYFIP1, UBE2M, NSD2, UBE2K, VDAC2, ARHGAP17, AFG2A, MGST1, PLEKHA6, PUM3, TTC28, ASAP2, SKA2, LPAR1,
PLIN3, AK1, PPP1CA, RPLP1, TASP1, SLF2, TPX2, STIL, TMED10, SLC3A2, CCND1, BRCA1, AFAP1, SUCLG1, SKAP2, ZZEF1, MYO1E, PPIB, NEDD4L, TOP2A, ANXA1, S100A6, PSMD2, CCT4, CPEB2,
RPL32, BRIP1, RNF13, PTGES3, SCAP, PTMA, TOR1AIP2, ELF2, ARHGAP11B, ASTN2, CYP2S1, MFSD11, ADAM10, CAPRIN1, FBXL17, SNX17, CPLX2, NUCKS1, TBCD, RDH11, ADCY8, AKR1B1, SYNGR2, SMAD3, RPS29,
PTPN9, NRIP1, DOCK10, MEIS2, ATP1B1, AUP1, NCAPD2, UTP4, TJP1, RPS16, TOM1L2, COX8A, ATG7, G3BP2, HADHA, MDN1, YWHAE, AHNAK2, RRP1B, KTN1, AKR1B10, TEAD1, GPC6, ACTN4, CHD1L,
EMP2, TAGLN2, MPRIP, ATP5MC2, NHS, ACLY, SSH2, S100A10, OLA1, NOP56, PACSIN2, TOPBP1, RFWD3, SH3RF1, EIF3I, TMF1, PLCE1, RGS3, NUP107, TRIP12, KIDINS220, DNAJC11, CLTC, MYO1B, CPSF3,
PTMS, DST, ZC3H3, RNF213, SUMF2, WWC2, CLASP1, AUTS2, KRT19, HEATR1, TANGO6, MAP4, GIT2, SCD, CCT7, RAD51B, SPECC1, CCND3, TBC1D8, ENO1, FADS2, CERS6, PLOD1, FNDC3B, FTH1,
NUP205, DDB2, RBL1, PRDX1, LDHA, DDX6, GSTCD, PSMB7, PUS7, PPP5C, RRAS2, NFATC3, CHCHD3, VIRMA, EREG, CNOT10, MYO10, ZNF398, STIP1, SPIDR, TGFB1, ANAPC1, SIK3, DLG1, SYT1,
HSP90AA1, SUZ12, XPO1, SLC25A5, NSMAF, RSF1, FBL, WAC, TRIO, CKAP4, DHX36, GPX2, CCT6A, ST3GAL3, TGIF1, GRB2, LDHB, DCAF7, MKI67, H3-3B, INF2, WWTR1, SLC7A5, ANP32A, IMMP2L,
POLK, SH3RF2, BSG, CD151, HELLS, GAPDH, KIF18A, UGDH, CAMKMT, ST7L, FLNB, POLA1, RTN4, ABCC2, TRPM7, GNPDA1, TKT, DYM, ZFYVE9, ZNF146, CALR, BLVRB, RNASE12, BAZ1B, SMG6,
IDH1, HNRNPU, YWHAB, ATP2B1, ABTB3, ITGA6, SQLE, TP53, HACD2, TPI1, DCTN1, RRP12, CTNNA1, PKM, ATF7IP, RPN2, SIPA1L3, CLU, METTL8, QSER1, GSTP1, RPS19, SNX5, GINS4, CENPK,
DSG2, FAT1, NEDD4, INTS2, ALDH1A1, EXOC4, GCLM, GRB10, SOCS5, CST3, DEGS1, AKR1C3, DENND5B, RUVBL1, RBFOX3, B4GALT5, ANLN, MARK3, IQGAP2, KNTC1, KIF3C, CDC42BPA, UBL4A, SRRM1, VTI1A,
FLNA, TSPAN4, KRT8, KIF18B, CMIP, HSPH1, TMEM120B, PDXK, FAF2, SNRPB, CEP89, MYBL2, EPRS1, SRRM2, PRPF40A, NUP88, NR6A1, EGFR, SCML2, SPATS2, NPAS2, POTEF, ASPM, AKR1C2, ATAD2,
CEP170, ACTN1, TRAPPC9, MAST2, PHGDH, ANKRD11, PRPF38B, AREG, CEACAM6, PAWR, LYPLA1, DIAPH3, HDAC8, SERPINE1, PCNX2, RPN1, S100A4, MLF2, CLPTM1, MTFMT, ANXA2, TNRC18, PRPF8, ELP4, TALDO1,
NUP62, AP2S1, NSMCE2, NEMF, PDS5B, IQGAP1, CENPF, CBX5, MELK, LRBA, EIF5AL1, POLR2A, CDK5RAP2, LIMS1, TUBB, CDC27, PCDHB16, DENND1A, GCNT3, DTL, TCF12, RNF43, RAB10, STX8, MYO5A,
UBA2, AIG1, MPG, KIF2A, TPR, DNAJC5, ATXN1, GABRB3, NR5A2, CEMIP2, MCM4, PDIA6, CHD8, EXOC6B, UBE2I, SMARCC1, UXT, PPIG, HSP90AB1, PTGR1, DMXL2, CLIP1, ARL4C, ZFAND6, HECW1,
ANAPC5, CAMK2G, PTPN11, PRKDC, CENPP, RGS20, LIN9, KRT81, GALNT2, SPTBN1, THRAP3, FANCI, ABHD2, CGGBP1, SNRPD2, HAT1, RC3H1, NEDD8, P4HB, IGF2BP3, HACD3, TRIM37, HSPA4, PDHX, AKR1C1,
ECD, WWC1, PRC1, BRI3BP, NFE2L2, WNK1, YWHAG, MYO5C, KPNB1, EPHX1, IARS1, PLEKHA7, NBEAL1, MIS18BP1, BRCA2, TUBD1, ARMH3, PARD3, MYO19, ADCY9, ZRANB3, WDR12, PPCDC, MGAT5, TUBA1B,
MRTFA, TMCC1, SCAI, TOP1, PAICS, DLGAP4, BLM, KMT2A, NCAPG2, PPM1G, ACBD6, CAND1, GCLC, FTL, ADAM9, IPO7, ITPK1, LRP1B, SLC25A17, PIK3C2A, IGF1R, BBX, NONO, CCNI, PFN1
